K562 ENMD-2076 1ΜM 24H
Homo sapiens, Enrichr library Sciplex Drug Perturbation Signatures 2025

Set type: genes differentially expressed after treatment with a drug or compound
Resource: https://jaspar.elixir.no/

Up-regulated or higher (497):
AAK1, AARS1, ABHD18, ABHD2, ABHD5, ABI1, ACSM3, ACTR10, ACVR1, ACYP2, ADH5, AFF1, AFF4, AFG2A, AGPS, AHCYL2, AKAP9, ANAPC16, ANGPT1, ANK1, ANK3, ANKRD17, AP2S1, APOLD1, APPBP2,
ARFGEF1, ARFGEF2, ARHGAP15, ARID2, ARID3A, ARID4B, ARIH1, ASAP1, ASCC1, ASH1L, ASPH, ASXL2, ATAD2B, ATG7, ATM, ATP2B1, ATRX, ATXN2, BACH2, BAZ1A, BAZ2B, BCAT1, BICD1, BLTP2, BLTP3A,
BMP2K, BMPR1A, BMPR2, BOD1L1, BRAF, BRD10, BRIP1, BUB1, CA8, CAB39, CADM2, CAPZB, CCDC47, CCSER2, CD81, CDC14A, CDC42SE2, CDK19, CELF2, CENPB, CENPE, CHCHD2, CHD6, CHPT1, CLASP1,
CLASP2, CLIC4, CLTC, CMSS1, CNKSR3, CNOT1, CNOT10, CNOT4, COA1, COG5, COLGALT2, COMMD1, COMT, COP1, COPB1, COX8A, CPPED1, CREB3L2, CSMD1, CSPP1, CUL1, CUX1, CYTH1, DAAM1, DAPK3,
DCAF7, DCTN4, DDX6, DDX60L, DENND4A, DENND4C, DHX36, DHX9, DMD, DMXL1, DNAH14, DNAJC1, DNAJC7, DNAJC9, DOCK11, DYM, DYNC2I1, EBPL, EHBP1, EIF3B, ELOVL5, ELP4, EPC2, EPS15, ERO1B,
ESCO1, ETF1, ETFDH, EVI5, EYA3, FAM120A, FAM13A, FAM193A, FAM241A, FBXL20, FBXO11, FBXO22, FBXO3, FBXW11, FEM1B, FRYL, FYB1, GALK2, GATAD2B, GCN1, GDNF, GFOD1, GLO1, GLS2, GMEB1,
GMPS, GNB1, GNGT1, GNS, GOLGA4, GOLPH3, GOLT1A, GPBP1, GPBP1L1, GRB10, GTF3C1, GYPB, GYPE, H2AC6, H2BC15, HACD3, HERC1, HERC2, HERC4, HMOX2, HNRNPD, IARS1, IFNAR2, INO80, INPP4A,
ITGAV, JAK2, JMJD1C, KANSL1, KDM1A, KDM5A, KDM6A, KIAA0232, KIAA0586, KIAA1328, KLHL23, KLHL24, KMT2A, KMT2E, KPNA5, LAMB1, LARP1B, LATS1, LCORL, LDAH, LEMD3, LIN28B, LRCH3, LRP10, LRRFIP2,
LTBP1, LTN1, LYPLA1, MACROD1, MAGT1, MAN2A1, MANBA, MAP1B, MAP4K3, MAP4K5, MAPK1, MAPK8, MAPRE2, MAPRE3, MARCHF6, MARCHF8, MARK3, MBD5, MBNL1, MBNL2, MBOAT1, MDC1, MECOM, MED13, MED13L,
MED15, MEF2A, MEF2C, MEIS2, METTL8, MFGE8, MICU1, MLLT10, MLXIP, MMAB, MOSMO, MPHOSPH8, MRTFA, MTMR14, MUSK, MXI1, MYO1D, MYO3B, N4BP2L2, NBAS, NBEAL1, NCOA6, NDUFV3, NECTIN2, NEK1,
NGLY1, NIPAL3, NIPBL, NKTR, NOMO1, NOSTRIN, NPTN, NR2C2, NRF1, NSMCE2, NUBPL, NUMA1, NUMB, NUP153, OGDH, OSBPL6, OSBPL8, OSBPL9, PABPC1, PAFAH1B1, PAICS, PAN3, PCCA, PCMT1, PCNT,
PCNX4, PDCD4, PDE11A, PDE3B, PDLIM5, PDS5A, PHACTR2, PHACTR4, PHF21A, PHF3, PHLPP1, PIK3CB, PKP4, PLA2G12A, PLCL1, PLEKHA2, PLEKHA5, POGZ, POLR1A, POLR2A, POLR3A, POU2F1, PPM1H, PPP1R12A, PPP1R12B,
PPP1R9B, PPP6R3, PRKAR2B, PRKCA, PRPF40A, PRPF40B, PRR14L, PSMD1, PSPC1, PTH2R, PTPN4, RAB11FIP3, RAB22A, RAB28, RAB31, RAB3GAP1, RAB5A, RANBP2, RAP1A, RAP1GAP, RAP1GDS1, RARS2, RB1CC1, RBFOX2, RBL1,
RBM39, RBM6, RCOR1, REEP5, REL, REPS1, RERE, RESF1, REV3L, RFX3, RHOBTB3, RIPK2, RNASE1, RNF145, RNGTT, RNPS1, ROBO2, RPAP2, RPL23, RPL32, RPL37, RPL37A, RPLP1, RPS12, RPS23,
RPS27L, RPS3, RPS6, RPS6KC1, RRP15, RSBN1, RSRP1, RUNX1, RYBP, SAMD8, SATB2, SCAF11, SCAND3, SCARB2, SDCCAG8, SELENOI, SENP6, SEPTIN11, SESN1, SETD2, SH2B3, SH3BGRL, SIAH1, SIK3, SLC12A6,
SLC25A12, SLC25A13, SLC25A21, SLC2A13, SLC30A6, SLC35E2B, SLC38A2, SLC6A4, SLC7A11, SMAD2, SMG1, SNAP29, SND1, SNRPA, SNX29, SNX6, SNX8, SORCS1, SORT1, SP3, SPAG9, SPTBN1, SRSF10, SSBP2, SSH2,
ST3GAL2, STAM, STAT3, STAT6, STAU2, STK17A, STK17B, STK38, STK4, STX12, STXBP5, STYXL1, SWT1, SYF2, TAF1D, TAF7, TBC1D5, TBL1X, TBX18, TCF12, TCFL5, TET2, TFDP2, TFPI, THOC2,
TIPIN, TLK1, TLN1, TMCO1, TMEM131L, TMEM164, TMEM192, TMOD3, TNFAIP8, TNRC18, TNRC6B, TRAM2, TRANK1, TRAPPC12, TRAPPC9, TRIM44, TRIP12, TRIT1, TRPS1, TSC22D2, TSC22D4, TTC3, TTL, TUSC3, TXK,
TYW1, TYW1B, UBAP1, UBE2G2, UBE2H, UBE2K, UBXN4, UHRF2, ULK1, UPF3A, USP3, USP33, USP34, USP49, USP53, USP9X, UVRAG, VIM, VPS13B, VPS13C, VPS41, VWDE, WAC, WAPL, XPO7,
XRN1, YARS1, YIPF4, YME1L1, YWHAZ, ZBTB38, ZBTB43, ZC3HC1, ZDHHC14, ZEB1, ZEB2, ZFAND3, ZFAND6, ZFC3H1, ZFPM2, ZNF195, ZNF282, ZNF451, ZNF609, ZNF638, ZNF706, ZXDC

Down-regulated or lower (499):
ABCC1, ABL1, ABL2, ACACA, ACO2, ACSL3, ACSL4, ACTN4, ACTR2, ADAMTS14, ADCY8, ADGRB3, ADGRV1, AIG1, AK1, ALDH1A2, ALG13, ANKRD11, ANP32B, ANTXR2, ANXA2, ANXA7, AOPEP, AP2A2, ARHGAP11B,
ARHGAP17, ARHGAP21, ARHGAP24, ARHGAP6, ARHGEF12, ARPC2, ARRB1, ASPM, ATAD3B, ATIC, ATP1A4, ATP2A3, ATP5F1B, ATP5F1C, ATP6V0A1, ATXN10, AZIN1, BAZ1B, BCORL1, BFAR, BHLHE40, BICRAL, BLM, BRCA1, BTRC,
CALU, CANX, CAPN2, CAPRIN1, CAPZA2, CARD11, CASP8AP2, CAVIN1, CCDC125, CCDC57, CCDC66, CCNC, CCNF, CCNI, CCNY, CCT3, CCT6A, CD53, CD58, CDC45, CDC73, CDCP1, CDH12, CDT1, CEBPZ,
CENPN, CENPP, CEP135, CEP295, CERS6, CFAP161, CHD4, CHST11, CKAP5, CKB, CLCN7, CLIP1, CLN6, CLNS1A, COG7, CR1L, CRKL, CSNK1G3, CSNK2A2, CTBP2, CTNNA1, CTPS1, CTSB, CYFIP1, CYRIB,
DARS1, DBF4B, DDHD1, DDIT4, DDX56, DENND1A, DHCR7, DHDDS, DIAPH1, DIAPH3, DMXL2, DNAJB12, DNAJC5, DNAJC6, DNMT1, DPEP2, DPP9, DROSHA, DST, DYNC1H1, ECM1, ECSIT, EEF2K, EIF2S3, EIF3E,
EIF3I, EIF3M, EIF4G1, EIF4G2, EIF4G3, ENO1, ENSA, EPB41, EPHB6, ERI3, ERP44, ESRRB, ESYT1, EVL, EXO1, EXOC4, FAM168B, FAM171A1, FAN1, FANCA, FANCC, FBL, FBXO17, FBXO28, FDFT1,
FDPS, FER, FGF13, FHIT, FLNA, FLNB, FNDC3A, FOXK2, FRRS1, FSCN1, FTO, G3BP1, GAPDH, GAPVD1, GATAD2A, GATD1, GBE1, GCLM, GDI2, GFPT1, GLUL, GMPR, GON4L, GOPC, GPATCH1,
GPC5, GPHN, GRIN2D, GSR, GSTP1, H2BC8, HAUS6, HBG1, HBG2, HBS1L, HDAC4, HDAC8, HECTD1, HELZ, HMGCR, HMGCS1, HNRNPU, HOXB3, HP1BP3, HS2ST1, HS3ST3A1, HSDL2, HSP90AA1, HSP90AB1, HSP90B1,
HSPA8, HSPG2, HUWE1, IBTK, IDE, IFT56, IGF2BP1, IGF2BP2, INCENP, INSIG1, IQGAP1, ITFG2, JAK1, KAZN, KCNQ5, KCTD11, KCTD20, KDM1B, KIF13B, KIF14, KIF2A, KLHDC10, KMT2C, KNOP1, KPNB1,
KRT8, KTN1, LAMP2, LARP4B, LARS1, LBR, LDHB, LDLR, LIN9, LNX1, LOC112694756, LPIN1, LRP8, LRRC8B, LRRFIP1, LSG1, LSM14A, LSM2, MAN1A1, MAP3K14, MAP3K3, MAP4, MAP4K4, MARCHF3, MAST2,
MASTL, MAU2, MBOAT2, MCAM, MCU, MFSD8, MKI67, MPZL1, MROH1, MRPS21, MTCH2, MTERF1, MTHFR, MTOR, MTREX, MYADM, MYB, MYO18B, MYO9A, MYO9B, MYSM1, NAA25, NAA50, NASP, NCALD,
NCAM2, NCOA3, NCOR2, NDFIP2, NDUFAF6, NFX1, NIBAN1, NLK, NNT, NR6A1, NRIP1, NUCB1, NUP107, NUP155, NUP210, NUP214, NUP98, NUSAP1, ORC3, PA2G4, PARD3, PARP4, PBK, PDCD6IP, PDE8A,
PDIA3, PDIA4, PDIA6, PEX14, PFN1, PHF20, PI4KB, PICALM, PIF1, PIKFYVE, PKIB, POLA2, POLK, POM121C, PPARD, PPFIA1, PPIB, PPIG, PPIL2, PPP2R2A, PPP2R5C, PPP4R1, PRDX1, PRKCB, PRKDC,
PRKRIP1, PRMT3, PRMT7, PRRC2B, PSMA1, PSMD11, PTBP3, PTGES3, PTPN11, PTPRS, PUM3, PUS7, QSER1, RABEPK, RABGAP1L, RAD51C, RALY, RANBP9, RAPGEF1, RASSF3, RBBP4, RBM15, RBM33, RBMX, RFC2,
RHAG, RHOA, RHOH, RIPOR3, RNF168, RNF213, RNF214, RNF4, ROCK2, RORA, RPL12, RPL22, RPL35, RPLP2, RPRD2, RPS5, RRM1, RRM2, RSL1D1, RSL24D1, RSRC1, RUFY2, S100PBP, SAMD1, SAMD4A,
SAMSN1, SBF2, SCARB1, SCD, SCG3, SCMH1, SDF4, SEMA3A, SEPTIN9, SERINC5, SERPINA2, SET, SFPQ, SGMS1, SLAIN2, SLC25A16, SLC25A17, SLC25A19, SLC25A37, SLC2A3, SLC31A1, SLC33A1, SLC35E1, SLC35F2, SLC37A3,
SLC39A11, SLC39A3, SLC43A3, SLC5A3, SLC6A6, SLC71A2, SLC7A6, SLTM, SMARCC1, SMC4, SMCHD1, SMYD3, SON, SOS1, SPIDR, SPTBN2, SQLE, SRGN, SRRM2, SRSF4, SSBP4, STAT5A, STAU1, STK24, STON2,
STRBP, STRN3, STT3B, SUMF2, SUPT3H, SYNRG, SZRD1, TAOK3, TAPBP, TASOR, TASOR2, TAX1BP1, TCF25, TENT2, TET1, TFDP1, TGFBR3, THADA, TIMP1, TJP1, TLK2, TMBIM6, TMEM116, TMEM41B, TMEM87B,
TNRC6A, TOP6BL, TOPBP1, TPM3, TRAK1, TRMU, TTC17, TTC7B, TUBA1C, UBA1, UBA6, UBB, UBE2R2, UBE4B, UBL4A, UBR1, UBR4, UBR5, UCK2, UEVLD, URI1, USP48, USP8, VAPB, VARS1,
VCL, VKORC1L1, VMP1, VPS13D, VRK1, VTI1A, WASF2, WDR27, WDR4, WDR44, WDR62, WTAP, WWOX, XRCC2, YDJC, YES1, ZC3HAV1, ZMIZ1, ZMYM2, ZMYND8, ZNF106, ZNF274, ZNRF1, ZRANB2
